Gene set: Epirubicin (hydrochloride)_SW480
Species: Homo sapiens
Database: Harmonizome dataset Tahoe Therapeutics Tahoe 100M Perturbation Atlas
Description: Epirubicin (hydrochloride) perturbation in SW480 cell line (Tahoe Therapeutics)
Set type: drug perturbation
Association: gene-drug perturbation associations by differential expression of gene following drug perturbation
Measurement: gene expression by RNA-seq

Increased expression (100):
- POLR2A (RNA polymerase II subunit A)
- MKI67 (marker of proliferation Ki-67)
- RPS2 (ribosomal protein S2)
- PCBP2 (poly(rC) binding protein 2)
- ARL15 (ARF like GTPase 15)
- PNN (pinin, desmosome associated protein)
- POLA1 (DNA polymerase alpha 1, catalytic subunit)
- EEF1A1 (eukaryotic translation elongation factor 1 alpha 1)
- EPB41L2 (erythrocyte membrane protein band 4.1 like 2)
- RPS6 (ribosomal protein S6)
- DIAPH3 (diaphanous related formin 3)
- RPS12 (ribosomal protein S12)
- PRRC2C (proline rich coiled-coil 2C)
- HSPA8 (heat shock protein family A (Hsp70) member 8)
- HSP90AB1 (heat shock protein 90 alpha family class B member 1)
- ARGLU1 (arginine and glutamate rich 1)
- NHSL1 (NHS like 1)
- HELLS (helicase, lymphoid specific)
- TUBA1B (tubulin alpha 1b)
- BCAS3 (BCAS3 microtubule associated cell migration factor)
- RPL4 (ribosomal protein L4)
- RAD51B (RAD51 paralog B)
- RFWD3 (ring finger and WD repeat domain 3)
- EEF2 (eukaryotic translation elongation factor 2)
- TPM3 (tropomyosin 3)
- WWOX (WW domain containing oxidoreductase)
- SMC1A (structural maintenance of chromosomes 1A)
- FANCI (FA complementation group I)
- YBX1 (Y-box binding protein 1)
- TEAD1 (TEA domain transcription factor 1)
- TPI1 (triosephosphate isomerase 1)
- WNK1 (WNK lysine deficient protein kinase 1)
- CENPF (centromere protein F)
- UTRN (utrophin)
- EXOC4 (exocyst complex component 4)
- UGGT2 (UDP-glucose glycoprotein glucosyltransferase 2)
- MYH10 (myosin heavy chain 10)
- TPP2 (tripeptidyl peptidase 2)
- HMGN2 (high mobility group nucleosomal binding domain 2)
- FTH1 (ferritin heavy chain 1)
- PRKCA (protein kinase C alpha)
- FLNA (filamin A)
- CSNK1G1 (casein kinase 1 gamma 1)
- HNRNPA1 (heterogeneous nuclear ribonucleoprotein A1)
- KDM6A (lysine demethylase 6A)
- CBX5 (chromobox 5)
- EIF4G2 (eukaryotic translation initiation factor 4 gamma 2)
- TBC1D5 (TBC1 domain family member 5)
- LENG8 (leukocyte receptor cluster member 8)
- PRRC2B (proline rich coiled-coil 2B)
- TRIP12 (thyroid hormone receptor interactor 12)
- FANCL (FA complementation group L)
- XPO1 (exportin 1)
- RRM2 (ribonucleotide reductase regulatory subunit M2)
- PRPF40A (pre-mRNA processing factor 40A)
- HSD17B12 (hydroxysteroid 17-beta dehydrogenase 12)
- STAT1 (signal transducer and activator of transcription 1)
- BCLAF1 (BCL2 associated transcription factor 1)
- BAZ2A (bromodomain adjacent to zinc finger domain 2A)
- ASPM (assembly factor for spindle microtubules)
- CDK19 (cyclin dependent kinase 19)
- VRK1 (VRK serine/threonine kinase 1)
- RAD51AP1 (RAD51 associated protein 1)
- CEP128 (centrosomal protein 128)
- ATAD5 (ATPase family AAA domain containing 5)
- ARID1B (AT-rich interaction domain 1B)
- IPO7 (importin 7)
- UACA (uveal autoantigen with coiled-coil domains and ankyrin repeats)
- TLN1 (talin 1)
- PCLO (piccolo presynaptic cytomatrix protein)
- LUC7L3 (LUC7 like 3 pre-mRNA splicing factor)
- LRP6 (LDL receptor related protein 6)
- NUCKS1 (nuclear casein kinase and cyclin dependent kinase substrate 1)
- ATAD2 (ATPase family AAA domain containing 2)
- SRRM1 (serine and arginine repetitive matrix 1)
- STK38L (serine/threonine kinase 38 like)
- DERA (deoxyribose-phosphate aldolase)
- CENPP (centromere protein P)
- DTL (denticleless E3 ubiquitin protein ligase adapter)
- CLSPN (claspin)
- BRCA1 (BRCA1 DNA repair associated)
- IGF2BP3 (insulin like growth factor 2 mRNA binding protein 3)
- MSN (moesin)
- MCM8 (minichromosome maintenance 8 homologous recombination repair factor)
- ARID1A (AT-rich interaction domain 1A)
- MICU1 (mitochondrial calcium uptake 1)
- MMS22L (MMS22 like, DNA repair protein)
- RPL21 (ribosomal protein L21)
- FAR1 (fatty acyl-CoA reductase 1)
- KDM5A (lysine demethylase 5A)
- BAZ1A (bromodomain adjacent to zinc finger domain 1A)
- NFE2L1 (NFE2 like bZIP transcription factor 1)
- KNTC1 (kinetochore associated 1)
- HADHA (hydroxyacyl-CoA dehydrogenase trifunctional multienzyme complex subunit alpha)
- SRRM2 (serine/arginine repetitive matrix 2)
- POLR2B (RNA polymerase II subunit B)
- CD46 (CD46 molecule)
- SPRED1 (sprouty related EVH1 domain containing 1)
- CCDC14 (coiled-coil domain containing 14)
- ARHGEF12 (Rho guanine nucleotide exchange factor 12)

Decreased expression (100):
SLC2A3, TPT1, EZR, ROBO2, GAPDH, ANXA2, RPL35A, INTS6, VCL, ACTG1, HSPA5, TMSB10, RPS24, PGK1, HSP90B1, KRT18, AHNAK, NFAT5, RPL23, RPLP1, SLC2A1, ACTN4, MORF4L2, ENO1, EMP1,
TPM4, SLC38A2, LDHA, S100A10, GOLGA4, CCND1, ESYT2, PDGFA, LMO7, SERPINE1, IARS1, PTMA, CANX, RPLP0, SEC31A, ASPH, P4HB, RPL19, ATXN1, EIF1, GFPT1, RAB1A, ARF4, GNB1, SPDYA,
FTL, KDM3A, KLF5, TBC1D8, SLC1A5, RPS5, MAML2, BACE2, TTC3, ERO1A, COPB2, PPFIBP1, MT2A, RPS13, KRT8, EFNB2, SLC5A3, NKD1, RPL31, LOC102724023, LIMS1, HSPD1, GBE1, COPB1, NDRG1,
RPS27A, RPS25, RPS21, DUSP6, USP34, NCEH1, RPS8, RAD21, MYOF, IER3, LOC112694756, MRPS6, SCD, RPL34, RPL12, NEBL, PERP, HDLBP, PIBF1, FLNB, MYO1E, KRT19, TBL1XR1, PTPRN2, RPL27A
